CRCGN014_HEPG2_3H:N13
Homo sapiens, Harmonizome dataset Carcinogenome Chemical Perturbation Carcinogenicity Signatures

UnTrt perturbation at 3 h in HEPG2 (Carcinogenome)

Set type: small molecule perturbation
Association: gene-small molecule perturbation associations by differential expression of gene following small molecule perturbation
Measurement: gene expression by L1000 assay

Increased expression (19):
- INPP4B (inositol polyphosphate-4-phosphatase type II B)
- UBQLN2 (ubiquilin 2)
- TIMM22 (translocase of inner mitochondrial membrane 22)
- NOTCH1 (notch receptor 1)
- PEX11A (peroxisomal biogenesis factor 11 alpha)
- TIAM1 (TIAM Rac1 associated GEF 1)
- RPP38 (ribonuclease P/MRP subunit p38)
- SFTPB (surfactant protein B)
- CHN1 (chimerin 1)
- RPS6KA1 (ribosomal protein S6 kinase A1)
- DIPK1A (divergent protein kinase domain 1A)
- RRS1 (regulator of ribosome synthesis 1)
- SATB1 (SATB homeobox 1)
- MRPL12 (mitochondrial ribosomal protein L12)
- ZBTB18 (zinc finger and BTB domain containing 18)
- BCL7B (BAF chromatin remodeling complex subunit BCL7B)
- KMT5B (lysine methyltransferase 5B)
- SIRT3 (sirtuin 3)
- LOC128966622 (putative protein N-methyltransferase FAM86B2)

Decreased expression (17):
- LDHD (lactate dehydrogenase D)
- IARS2 (isoleucyl-tRNA synthetase 2, mitochondrial)
- CASP7 (caspase 7)
- ST6GALNAC2 (ST6 N-acetylgalactosaminide alpha-2,6-sialyltransferase 2)
- TSPAN4 (tetraspanin 4)
- PRPF4 (pre-mRNA splicing tri-snRNP complex factor PRPF4)
- PCNA (proliferating cell nuclear antigen)
- HSD17B11 (hydroxysteroid 17-beta dehydrogenase 11)
- GNAS (GNAS complex locus)
- SLC7A5 (solute carrier family 7 member 5)
- TLCD3A (TLC domain containing 3A)
- LOC124907782 (dual specificity protein phosphatase 22)
- WDR7 (WD repeat domain 7)
- WASHC4 (WASH complex subunit 4)
- CHEK1 (checkpoint kinase 1)
- RGS2 (regulator of G protein signaling 2)
- TNFSF9 (TNF superfamily member 9)
